# 4-Nitrobenzoic Acid-1470 mg/kg in CMC-Rat-Kidney-5d

Organism: Rattus norvegicus
Source: Enrichr library DrugMatrix
Set type: genes differentially expressed in rat or human cells and tissues after a compound
Resource: https://ntp.niehs.nih.gov/drugmatrix/

Up-regulated or higher (303):
Cpt1a, Bri3, Tubb4b, Laptm4b, Cd63, Emc10, Mrpl52, Rap1gap, RGD1564906, Popdc2, Banf1, Aqp4, Cipc, Uso1, Psma6, Cnn3, Clu, Khk, Hdip1, Dusp5, Dnajb9, Rpp14, Epcam, Rpl23, Ppcs,
Septin4, Ahcy, Rpl10, Hspa8, Sar1b, Use1, Id1, Btg2, Selenbp1, Folr1, Fhl2, Atp6ap2, Rps17, Mrps18b, Jade1, Wnk4, Mrpl16, Vegfa, Slco4a1, Rnf181, Plpp3, Ccn2, Atp6v1c2, Tsen34, Jun,
Cmbl, Ren, Mif, LOC685548, Cebpd, Trappc6a, Itprid2, Anp32e, Csde1, Araf, Vmp1, Idh3g, Rps19, Eif3h, Mgp, Sert1, Atf3, Arhgap18, Cyb5a, Nap1l1, Etnk1, Rpl29, Egf, Rps6, Hmgn1,
Rhoa, Kgd4, Nr0b2, Rpl32, Eef1g, Pnp, Slc38a3, Prodh2, Cldn3, Tpm4, Plekhb2, Crem, Zfp36, Bex3, Nus1, Cnppd1, Tst, Npm1, Cyp2e1, Arid2, Ankrd37, Gstt3, Nipsnap1, Rps7-ps20, Cox7a2l,
Zfp36l1, Tspan3, Ivns1abp, Pbld1, Ephx2, Osgin1, Psma2, Tmbim6, Kansl2, Nudt4, Tle5, Gstp1, Npc2, Tor1aip1, LOC120102456, Decr1, Gda, Papss2, Rpl21, Srsf5, Nop53, Ldhb, Ube2j2, Oxa1l, Palm2akap2,
Csrp1, Fos, Rbm39, Sdhb, Uqcrc2, Slc4a1, Kmt2b, Brd2, Stmp1, Anxa5, Clcnka, Txnip, Exosc5, Chd1l, Pmvk, Tceal9, Ubl3, Gem, Fhl1, Spp1, Rapgef5, Ahdc1, Ybx1, Gstm1, Ube2z,
Chst10, Top1, Dazap1, Rbbp7, Rad23b, Smagp, RT1-Da, Rps5, Atp6v1f, Acsl1, Rps8, Tmed9, Klf4, Herpud1, Fst, Kcna2, Atp6v0b, Itgb1, C1qbp, Rheb, Hk1, Depp1, Slc38a2, Ndufa3, Rpsa,
Clp1, Nr1d2, Glul, Ndufb11, Mgst1, RT1-DMb, Rps10, Pck1, Spsb1, Cp, Slc25a33, Dcn, Fam76a, Ddx6, Per1, Rbm8a, Prodh1, Nnt, Rhcg, Gadd45a, Cdh1, Pnrc1, Chmp5, Ube2b, RGD1561181,
Calb1, Mrps35, Pyroxd2, Eif5, Cops4, Rpl6, Pcbp1, Slc25a3, Myh9, Creg1, Cpeb4, Rpl12, Sdhd, Emc3, Cul3, Minpp1, Hadh, Gars1, Eps8, Spon1, Snx5, Pecr, Coa5, Sf3b2, Tmem252,
UGT1A6, Ppp1r1a, Acaa1b, Cldn7, Uxt, Junb, Rpl39, Ldha, Tacr1, Hao2, Akr1b1, B3GNT1, Rack1, S100a1, Psma1, Odc1, Cisd1, Rps15, Ndfip1, Ephx1, Ednrb, Tns1, Ptpn18, Rarres2, Adh1c,
Usp2, Bcap31, Sik1, Id3, Rin2, Pacsin2, Gclc, Lmbrd1, Dsp, Rps3a, Ehhadh, Acaa2, Rpl10a, Tmed2, Ugdh, Ppp1ca, Slc13a2, Fkbp5, C17h6orf62-ps1, Tomm22, Acox1, Lsm14a, Timm13, Stat3, Hnrnpa1,
Vnn1, Smim14, Tnfrsf12a, Tpt1, Rnf5, Slc6a18, Eif3g, Klf6, Eef1b2, Acadl, Eci3, Rbpms, Stradb, Rexo4, Pxmp4, Pex11a, Wls, Phb2, Hprt1, Rps20, Itm2c, Tob2, Copa, Tsc22d3, Dab2ip,
Cryab, Ndel1, Acss2

Down-regulated or lower (297):
Aadat, Abca2, Abhd14a, Abhd17c, Acly, Acsm2, Acy1, Acyp1, Adora3, Agtrap, Agxt2, Aifm1, Ak3, Akr1a1, Akr7a3, Akt1, Akt2, Alas2, Amfr, Ankrd13c, Anp32a, Anpep, Apcs, Aqp7, Arpin,
Aspa, Atp5f1a, Atp5f1d, Atp5mc1, Atp5mf, Atp5po, Babam2, Bbs2, Bckdhb, Bckdk, Bend5, Bkgd, Bmal1, Bola1, Ca3, Calm3, Calml4, Camk2n1, Cand1, Cbs, Cd74, Cdhr5, Cela1, Ces1c, Cggbp1,
Chpt1, Cib1, Cidea, Cisd3, Cltrn, Cog2, Col4a1, Commd8, Comt, Cops2, Cops6, Cops9, Cotl1, Cox5a, Cox7b, Crym, Cryz, Ctsh, Cwc27, Cycs, Dao, Dcxr, Ddc, Dio1, Dpp4,
Dpp7, Dpys, Dram2, Dstn, Dusp2, Dusp3, Dusp7, Echdc1, Echdc2, Eef2, Ehd1, Eln, Enpep, Espn, Ethe1, Faap24, Fabp4, Fahd1, Fahd2a, Fam91a1, Fbp1, Fbxo9, Fmo1, Fn3k, Fth1,
Fuom, Furin, Fxyd2, G6pc1, Gatm, Gc, Gclm, Gfm1, Ggh, Glmp, Glod5, Glyr1, Gnb1, Gng13, Gpm6a, Gprc5c, Gpx3, Grpel1, Gsta3, Gucy1b2, Hexa, HIST1H4B, Hnmt, Hnrnpm, Hsbp1,
Hsd11b2, Hspa4, Hspa5, Hspe1, Htra1, Iah1, Ibsp, Igfbp5, Igsf11, Inhbe, Inmt, Ip6k1, Jup, Kctd6, Kdelr2, Kifc1, Klc1, L3hypdh, Lactb2, Lage3, Lamp1, Lamtor1, Ldhd, LOC103690178, LOC302085,
LOC690109, Lrp2, Lrpap1, Ltbp4, Maf, Map4k3, Marcks, Memo1, Mmp2, Mogs, Mpc1, Mrfap1, Mrpl11, Mrpl27, Mrpl30, Mrps25, Mrps5, Msmo1, Mtarc2, Mtmr11, Ndrg1, Ndufa5, Ndufb8, Ndufv2, Nedd8,
Nek7, Ninj1, Nlgn2, Nlrp6, Nme2, Nomo1, Nptxr, Nr2f6, Nrep, Nt5e, Nudt16l1, Oplah, Osbpl9, Pabir1, Pah, Parp16, Pcolce, Pdia3, Perp, Pgam1, Pgap6, Pgcka1, Pgk1, Pias1, Pitpnb,
Pklr, Pllp, Pmpca, Ppp2r5c, Ppp3ca, Prlr, Proc, Prph, Psat1, Psma4, Psmd2, Psph, Ptcd3, Pth2r, Pttg1ip, Rab11a, Rab29, Ran, Ranbp1, Rbis, Rbp1, Retsat, RGD1561117, RGD1565157, RGD1565889,
Rida, Rnasek, Rps11, S100a4, Sae1, Samm50, Sat2, Scnm1, Scp2, Scrn2, Sdcbp, Sdf4, Selenof, Selenop, Sertad1, Sfrp2, Sgta, Skap2, Slc16a1, Slc19a1, Slc22a1, Slc22a18, Slc22a2, Slc25a30, Slc29a3,
Slc39a8, Slc3a1, Slc45a3, Slc4a4, Slc7a12, Slc9a6, Slco1a1, Sod1, Sod2, Son, Sostdc1, Sparc, Spp2, Ss18, Stmn1, Sumo3, Swi5, Tbc1d10a, Tff3, Tgm2, Thada, Thnsl2, Timm10, Timm10b, Tmed7,
Tmem14c, Tmem175, Tmem183a, Tmem223, Tmem256, Tmlhe, Tpcn1, Trappc1, Trim35, Trpc4ap, Tspan8, Txndc15, Uck1, Ucp1, Uqcrh, Vapb, Washc3, Wsb2, Xylb, Yipf1, Ypel3, Zfp541
